Kdm6a KD mouse GSE45034 sample 1302
Mus musculus, Enrichr library Gene Perturbations from GEO

Study: GSE45034
Set type: genes differentially expressed after knockdown, knockout, mutation or overexpression of the named gene
Resource: http://www.ncbi.nlm.nih.gov/geo/

Up-regulated or higher (345):
Slc27a2, Fgf18, Pgap1, Syt11, Klk1b3, Adk, Epm2a, Nanos1, Pacs1, C78339, Jph1, Arhgef26, Fgf15, Tcp11l2, Pid1, Ric8b, Grhl2, Sall3, Invs, Pramel19, Sp110, Akr1c18, Cdh2, Ubash3b, Krtap9-20,
Xist, 1700063H04Rik, Arhgef7, Fundc2, Fbxw22, Tmem123, D630023F18Rik, Rab31, Gli1, Ocln, R74862, Ajuba, Ca5b, Pitpnc1, Rasa3, Eps15, 1700091H14Rik, 9330132A10Rik, Serpini1, Prdm5, Foxp1, Arg2, Prrg4, Gbe1, Egln3,
Actn3, Stard6, Rfx4, Or5d38, Cnot6, Tcf15, Exoc3l, Gm4567, Fgf17, Tbc1d12, Tpk1, Alox5, Cysltr2, Lef1, Plcd3, Casp8, Serpine2, Phf21a, Dpp4, H60b, Klrb1-ps1, Caps2, Slc25a40, Frmd5, Usp17lb,
Pramel17, Alyreffm9, Adamts1, Cyyr1, Gm15085, Map7d3, Dennd5b, Bdh2, Nexn, Krtap4-9, Krtap6-5, Gm5891, BC080695, Usp17lc, Stx3, Or1o3, Naif1, Or8g30, Ccl3, Cnpy1, Gabra1, Parvb, Tcstv1a, Ca13, Raver2,
Mmrn2, Ttc21b, Marveld1, Tmem74, Rab39b, Glrb, Gk5, Klf12, Pls3, Ldlrad4, Or7e176, Spopfm2, Ugdh, Pdgfc, Ptch1, Zbtb8os, Vmn1r220, Gulp1, Or1o4, Catsperz, Ncoa7, Ct55, Casp6, Bnc2, Notum,
Serpinb9e, Sfrp4, Cthrc1, Arhgef38, Neil3, Cyp2c65, Plxdc2, Bcl2a1c, Necab1, Dglucy, Ccnd2, Raet1d, Srxn1, Cfap300, Msantd5f6, Dtwd1, Vmn1r9, Nnat, Tdpoz2, Fah, Or8d6, Sord, Nudt11, BC080696, Crct1,
Or7d12-ps1, Dpysl3, Scn2a, Asb3, Speer8-ps1, Rapgef4, CLCA4, Arl4a, Abca1, Alyreffm10, Or51f1, Sprr2e, Nbea, Cd209d, Trp53inp2, Pcdhb20, Lix1l, Reg2, Zp3r, Map1b, Trp53inp1, Arhgef12, Usp11, Sprr2b, Fsip2,
Scn3a, Ceacam1, Clvs2, Cdkn1c, Gm13043, Rb1, Lipo1, Lrrc8c, Rsph4a, Ermp1, Cep170, Tdpoz7, Vash2, Xkrx, Fkbp10, Mcc, Tex14, 4930503L19Rik, Phc3, Slc36a4, Gm5174, Zfp352, Tmem117, Ptbp2, Morc1,
Ctsf, Tktl1, Gjb1, Gprc5b, Tcstv2c, Efnb2, Msln, Sohlh2, Tspan7, Raet1b, Fthl17f, Eng, Rbp7, Mras, Omt2b, Tcstv3, Tceal1, Coch, Slc35f1, Oat, Or9m1b, Gab3, Pramel27, Cdkn1b, Id2,
Pramel50, E030011O05Rik, Kcnt2, Platr8, Raet1e, Hmgcll1, Fam171b, Kat2b, BC100451, Nrsn1, Usp51, Rptn, Vmn2r69, Spats1, Spta1, Vmn2r86, Ctxn3, Ssbp2, Yaf2, Lonrf2, Grb10, Ssx2ip, Napsa, Eif1ad6, Cyp4a12b,
Map3k20, AA388235, Penk, Prex2, Ddc, Aldoc, Dnajc3, Or5m8, Cds1, Ccng2, Tia1, Nell2, Or14c40, Cntln, Zbbx, Nckap1l, A630072M18Rik, Tcstv5a, Dubr, Gm10825, Lix1, Naf1, Slc30a4, Fv1, Or52a24,
Plekhb2, Porcn, Ccdc125, Nat8f2, Ebf1, Mrc1, Rxrg, Sgce, Tnrc6c, Snrpf, Mucl2, Sntb2, Krtap4-20, Ifna11, Timm21, Usp17la, Tmeff1, Aadacl2, Mdga1, She, Zswim6, En2, Ddit4l, Slc38a5, Kdelr3,
Cdyl, Obi1, Nkx2-9, Rnf128, D1Pas1, Zswim8, Kir3dl2, Eif4a3l1, Taf9b, Pipox, P3h4, Ca3, Pof1b, Efhc2, Tmem120b, Wdr64, Slc12a8, Tmem92, Vmn1r159, Ppp1r21, Raet1a, Ptch2, Adgrl3, Zscan4b, Tdpoz3,
Hycc1, Clip3, Gdpd1, Sgcb, Neto2, Fgf1, Eif1ad7, Hbq1b, Lpar4, Xlr, Fsd1l, Tcfl5, Olfr908, Ano3, Gm1322, Inhba, Dux, Sdcbp, Rab21, Serpinb9g

Down-regulated or lower (255):
2310007H11Rik, 5530400C23Rik, A4galt, Acaa2, Acap1, Acp3, Acsl4, Acsm4, Adgrg1, Adgrg5, Ago1, Agpat2, Agpat3, Agrn, Ahnak, AI464131, Alox12e, Alpl, Anxa1, Anxa2, Anxa6, Apobec2, Aqp3, Arfip1, Arhgap8,
Arhgdib, Ascl2, Atp1a3, Atp6v1a, BC028528, Bhmt, Calcoco2, Calml4, Camkv, Capg, Ccdc160, Ccdc190, Cd24a, Cd274, Cdc42ep5, Cdhr1, Ceacam10, Cers6, Cfap144, Ckmt1, Cldn22, Cldn4, Cldn6, Cox7a1, Cphx1,
Cpne9, Crip1, Crxos, Cs, Csrp1, Cst3, Cth, Cuedc1, Ddah1, Dgka, Dipk2b, Dnajc6, Dnmt3b, Dppa3, Dusp9, Ecscr, Emp2, Eno3, Enpp2, Ephb3, Erbb3, Esrp2, Fabp3, Fam169b, Fam81a,
Fbxo6, Fetub, Fgf10, Flnc, Foxh1, Foxr2, Gadd45b, Gimap9, Gjb3, Gjb5, Glrx, Glyatl3, Gm10351, Gm14403, Gm17449, Gprc5a, Gramd1a, Gtf3c2, Gzmd, H2-M10.6, Hamp, Hesx1, Hip1, Hpgd, Hsd17b11,
Hspb8, Ifitm6, Igsf9, Il13ra1, Il1rl2, Il2rg, Itga3, Kdm6a, Khdc3, Klf8, Klk10, Klra3, Krtdap, Lamb1, Ldoc1, Lefty1, Lefty2, Lgals1, Lgals9, Lgr4, Lin28a, Liph, Llgl2, Lrrn4, Lrrc15,
Luzp2, Ly6a, Ly6e, Ly75, Lypd4, Mall, Map6, Mc5r, Meis2, Mfge8, Mgst2, Mir196a-1, Mir300, Mir381, Mitf, Mme, Mpzl2, Mrpl23, Myl7, Mylip, Myof, Naaa, Nherf1, Nkain4, Nlrp1c-ps,
Nlrp9b, Nos1, Oas2, Or10g3, Or10v9, Or2f2, Or4k1, Or6c8, Patj, Ggt1, Phlda2, Pitx2, Pkdcc, Pla2g7, Plac8, Plagl1, Plekha2, Plekhg3, Plet1, Prr13, Prss35, Psd4, Psors1c2, Ptpn13, Tns1,
Pycr2, Rasgef1a, Rasgrp1, Rasgrp3, Rassf9, Rbms2, Rbp1, Rel, Rgcc, Rhox5, Rhox6, Rhox9, Rhpn2, Rmrp, Rnf213, Rnu2-10, Rny1, Rprl1, Rragd, S100a1, S100a11, S100a6, Sema6c, Spic, Serpinb9,
Serpinb9b, Serping1, Serpinh1, Sfmbt2, Sfrp1, Sgk3, Shoc2, Slc25a20, Slc30a2, Slc39a4, Slc46a3, Slc51a, Snord118, Snord58b, Sparc, Stard8, Sting1, Stra8, Susd1, Susd2, T, Tacstd2, Tbl1xr1, Tcl1b2, Tfb2m,
Tgm1, Them5, Tle6, Tm4sf5, Tmbim1, Tmem45b, Tmem63c, Tmem71, Tnik, Tppp3, Trim43b, Tspan1, Tstd2, Ubap1, Upk1a, Upp1, Usp46, Vill, Vmn1r48, Vmn1r52, Vmn2r22, Wfdc2, Xpnpep2, Zbtb10, Zfp268,
Zfp317, Zfp931, Zfp971, Zfp986, Zp3
